Set: Bombesin
Species: Homo sapiens
Database: Enrichr library Proteomics Drug Atlas 2023
Set type: proteins whose abundance changes after treatment with a compound
Resource: https://www.nature.com/articles/s41587-022-01539-0

Up-regulated or higher (146):
TPM1, ZNRF1, RNF115, ZNF624, KMT2B, S100PBP, ECHDC3, CUL7, TRMT112, POLE4, RPE, CENPE, MYH3, SERF2, THBS2, MARCHF7, SPIDR, ZNF814, ABHD13, MORC4, ZNF778, DDX46, R3HDM2, PEX19, UBQLN1,
TIMM8A, ZNF367, GTSF1, SBNO2, DNAAF2, PFDN4, UST, COX6B1, ALMS1, SPRYD3, LRRK2, UBL7, SOX13, RGL2, SAMD12, TINAGL1, ADGRE2, IFT57, NIN, NDRG2, PPP1R13B, LRRC8B, NRXN3, ZNF189, EPB41L5,
MIB2, ARHGEF39, PRIMPOL, VEZF1, MLXIPL, TNFAIP1, SEMA4F, WARS2, SLC16A10, GAREM1, KDM5A, AP5M1, ADARB1, EEF1AKMT4-ECE2, CA8, TRAK2, DCAF12, PXN, FBXO41, COBL, HAUS7, PDE5A, PFN2, PBX3, SVIP,
BBS2, FBRSL1, ZDHHC21, MYNN, ZNF160, POLR1D, BOK, SLC66A2, SLC67A1, SH3BP5, TNK2, TIMM9, TRAF5, MEGF8, MCPH1, ADK, ZNF460, COPRS, RNF166, SLC25A26, TCOF1, LIMCH1, CSNK1G3, NR1D2, DCAF17,
CECR2, AMN1, RGN, EFCAB7, ZNF652, RNF111, GPAM, DUOX1, JUN, DUSP7, CASP4, ENKD1, BCDIN3D, ZNF564, BCAS2, SIVA1, MCRIP2, CAB39L, SCAND1, DOLK, ARHGEF28, DHRS13, ZNF337, AURKAIP1, ASAP3,
DCDC1, WWC2, KLHL20, MED22, ZNF584, PHC1, DESI2, APOBEC3G, SLC7A1, KDELR2, SMPD1, FLII, JDP2, DMD, TTC27, ASB3, CNTNAP1, E2F4, PEX7, PIP5K1C, ANKIB1

Down-regulated or lower (148):
APOB, PAH, TP73, CIPC, RNF149, SLC6A17, CLN3, ZNF503, LAPTM4A, FAM8A1, ZNF304, TNFSF9, RBM47, ST3GAL1, ZNF275, TMEM62, IQGAP2, FTH1, OGFOD2, TMSB10, TMEM64, HMGN4, TSPAN3, HEMK1, TMEM200A,
SARDH, CST6, NDFIP1, ZDHHC8, SMAP1, ABHD17B, ELOVL6, MFSD6, PPCDC, SYTL1, TSPAN33, TNIP2, DPY19L2, NEU3, MED8, H1-2, AMACR, HMGN5, ZNF623, FAN1, F8, CREB3L2, ZNF696, CAMK2B, YBX3,
SGSM1, FCHO1, ERO1B, CCDC158, RNF13, P2RX4, KIAA0753, YAF2, BBS4, IFITM3, CDKN1B, NCOA4, ALKBH5, RNF167, TNFRSF10D, PTK6, CNTRL, PIP, PHLDA3, PPP2R2D, ZBTB44, DHRS11, CLCN7, ATE1, ZNF280B,
GUCD1, POLR2J, B4GALT3, ADGRG1, DCAF10, PSMB10, CNNM1, PLK4, GMCL2, TMEM106B, PES1, ALG12, NEDD8, GLMP, APEX2, DCLK2, RAB6D, SERPINE1, TMBIM6, BAIAP2, SEMA3B, NRP1, CD63, NOTCH3, AP1S2,
BAK1, RNF145, ABCD1, MTX2, SDF2, ZNF787, GEM, ITM2C, SLC26A2, CR2, FGFR1, SLC4A3, PLPP2, WDR13, PIGX, ZNF526, NDUFS6, ELF4, HBA1, ZKSCAN3, S100A14, PGGHG, PSMC1, PTRHD1, CEP63,
FGFR2, ACTN4, TNFRSF10B, IL13RA1, CHPF2, MCFD2, SERAC1, SUCO, RYK, SERINC1, ZSCAN21, HOXB4, GINM1, ORMDL1, PECR, LAMP2, MYO9A, FOSL2, HNRNPU, TRIAP1, DNAAF3, FN1, PRG4
